Set: Tribenoside
Species: Homo sapiens
Database: Enrichr library LINCS L1000 Chem Pert Consensus Sigs
Set type: genes differentially expressed after treatment with a drug or compound
Resource: https://maayanlab.cloud/sigcom-lincs/#/Download

Up-regulated or higher (248):
ABCA6, ABHD4, ACOT13, ACOT9, ADH1B, ADIRF, AEBP1, AGT, AK4, AKAP12, AKAP7, AKR1C3, ALCAM, ALDH1L1, ALDH5A1, ALDOB, ANXA1, APCS, APOC3, APOD, ARL4A, ARPC3, ARPP19, ASNS, ASPN,
ATF3, ATP10A, ATP1A2, ATP6V1D, BHMT, BLVRB, BTG2, BTG3, C1QTNF3, CA2, CAMSAP2, CARD8, CD36, CD52, CD58, CD99, CDK2AP1, CDO1, CHAC1, CHEK2, CHRDL1, CHST2, CLIC4, CLNS1A, CNN1,
CNN3, COBLL1, COL5A2, CPA3, CRK, CRYAB, CRYL1, CTNNB1, CXCL14, CYP1B1, CYP27A1, CYP3A4, CYP3A5, DCN, DDX3Y, DIXDC1, DKK3, DMD, DNAJA3, DPYSL3, DRAM1, DSTN, E2F2, EAF2, EAPP,
ECHDC2, EDEM1, EDNRB, EIF1AY, EIF5, ERAP2, ETS2, EXOSC4, FABP4, FABP5, FABP7, FAXDC2, FBXL12, FEZ1, FGFR3, FHL1, FMO5, GATM, GC, GDF15, GLUD2, GNAS, GNPTAB, GPC3, GPC4,
GPM6A, GPM6B, GPR137B, GPX7, GREM1, GSAP, GSTT1, HOPX, HOXB2, HPGD, HPR, HPX, HSD17B6, HTATIP2, ID4, IFI27, IGFBP6, IL17RB, IL1A, INPP5F, ITGA6, IVNS1ABP, JCHAIN, KANK1, KAT2B,
KDM5D, KIAA0753, KRT13, LECT2, LHFPL2, LMO3, LMOD1, LPL, LXN, MALL, MAP7, MAPK1, MAST4, MBOAT7, MCOLN1, ME2, MELK, MERTK, MME, MMP12, MN1, MOCOS, MPHOSPH8, MPZL2, MREG,
MT1M, MTMR11, MYH10, MYH11, NAV2, NEBL, NEK7, NES, NFKBIB, NGRN, NID1, NME4, NOTCH2NLA, NQO2, OLFML3, OSBPL10, PAK1, PBX3, PCTP, PDGFC, PGC, PHLDA1, PIP5K1B, PIR, PKD2,
PLCB1, PLEKHF2, PLN, PLPP1, POSTN, PPP1R3C, PRUNE2, PSMA6, PSMD8, PTGIS, PTP4A1, PTPRZ1, PXDC1, QKI, QPCT, RAPGEF2, RARRES2, RBM3, RBP4, REG1A, REG3A, RHOBTB3, RIT1, RNF128, RNF13,
RNF43, RPS4Y1, RUBCN, RUBCNL, SCRG1, SERINC1, SERPINA3, SIAH2, SKAP2, SLC15A2, SLC19A2, SLC1A2, SLC27A2, SNX10, SORBS1, SORBS2, SORD, SOX13, SPINK1, SPON1, SPOP, SPRR3, SRC, TACC1, TALDO1,
TBL1XR1, TBX2, TCEAL2, TEK, TGIF1, TIMP3, TM2D3, TMEM158, TOM1L1, TPD52L1, TUBB6, UGT2B15, UGT2B28, UPK1A, WEE1, WLS, ZBTB11, ZBTB20, ZMAT3, ZMYM2, ZNF589, ZNF652, ZSCAN18

Down-regulated or lower (247):
ABCC4, ABHD14A, ABHD6, ACAT1, ADD3, AGRN, AKR1B1, ALDH18A1, AOC1, APMAP, ARHGAP26, ARHGAP29, ARL6IP5, ASS1, BICD1, BPIFA1, BRD2, C1QA, C1QB, C3, CAPN2, CCL19, CCL20, CCL21, CCL5,
CD3D, CDA, CDK5, CFB, CHGB, CKAP2, CKAP5, CLEC11A, CLEC2B, CLGN, CNOT4, COL15A1, COL1A2, COL6A1, COL6A2, COL6A3, COXFA4L2, CP, CST7, CTSA, CTSV, CTSW, CX3CR1, CXCL1, CXCL3,
CXCL8, CYBA, CYCS, DAB2, DHCR24, DLD, DLG5, DLK1, EFNB2, ELAVL4, ENC1, EPHX1, ERGIC3, ERLIN1, ETHE1, EVI2A, FBN2, FH, FOXL2, FXR1, FXYD5, FYB1, GABRP, GALNT7, GAS6,
GFPT2, GLG1, GNG11, GNLY, GOLGA8A, GOLM1, GZMA, GZMH, HIPK2, HLA-DQA1, HOMER3, HPCAL1, HSPA6, HYOU1, IARS2, IFITM1, IGFBP2, IGFBP4, IGFBP5, IL15, IL2RG, IL32, INA, ING3, INSM1,
INSR, IRS2, JUP, KDELR1, KLF5, KLK10, KLRF1, KRT17, L1CAM, LARS2, LEPROTL1, LGALS3BP, LHFPL6, LIMCH1, LTB, MAFB, MAGEA3, MATN2, MBP, MEOX1, MINK1, MMP7, MMP9, MS4A3, MSLN,
MT2A, MUC16, MUC5B, MYL2, MYOT, NAT1, NBEA, NDC80, NDP, NDRG3, NECTIN3, NELL2, NHERF1, NKG7, NMU, NNMT, NOSIP, NPRL2, NPY, NUCKS1, OLFML2B, OSBPL1A, PADI2, PAEP, PAN2,
PARP12, PCLO, PCSK6, PDZK1IP1, PEG10, PEG3, PFKFB3, PGAM1, PHF20, PI3, PIGT, PIK3IP1, PIP, PKM, PLAAT4, PLAUR, PLCB4, PLXNC1, PMPCB, POU4F1, PPA1, PPDPF, PRF1, PRKACB, PRKCQ,
PROM1, PRR16, PTCH1, PTGER3, PTGS2, RAB40B, RAP2A, RARRES1, RBFOX2, RCBTB2, RETREG1, RGS10, RNF167, RPN2, RTN2, RTN3, RUNX3, RYBP, S100A8, S100A9, SCG5, SCO2, SELE, SEMA3C, SERPINB7,
SFRP1, SHB, SLC26A2, SLC35F2, SLC39A14, SLC75A1, SLCO3A1, SLPI, SMARCD3, SMYD3, SND1, SPIN1, STAR, STC1, STX1A, TARP, TBC1D4, TECR, TEX10, TFPI2, TGFB1, TIMM9, TMEM214, TMEM45A, TNFAIP3,
TNNI2, TNNT1, TOMM34, TSPAN5, TUBA4A, TXNDC9, TXNIP, UBAP2, VCAM1, VEGFA, VNN1, VTCN1, WASL, WDR7, WFDC2, WIPF1, WT1, XCL1, XPO7, ZBTB38, ZFPM2, ZNF423
